Set: CAMK1 knockdown 96h PC3
Species: Homo sapiens
Database: Enrichr library L1000 Kinase and GPCR Perturbations
Set type: genes differentially expressed after knockdown, knockout, mutation or overexpression of the named gene
Resource: https://clue.io/

Up-regulated or higher (300):
GPC1, UNC45A, H2BC13, USP3, USP5, ZMYND8, ARHGAP26, ST8SIA5, B3GALT5, CNGA1, ALX3, CERS6, H1-1, TFEB, GRM5, IL36A, OR3A3, PRRG3, H2AC8, TBX6, CSNK1D, ABL1, OPCML, ANKRD34C, LGALS9,
PIN4, SLTM, ZNF768, PPP1R10, NOD1, CAMK1G, P4HB, PGRMC2, PYGL, CACNG5, GRN, SOCS1, FARP2, TRMO, USP2, CASP10, FOXD2, MMP27, DMPK, TCP10L, NPFF, ADAMTS5, CRHR1, SLC1A5, NPY6RP,
PAPPA2, DRP2, BCL9, FSTL4, GPR75, EFR3B, SLC25A10, CHN1, TBX4, GRIN1, IFNAR2, KLHL24, PRSS23, AP2S1, CFTR, MINK1, KCNB2, FLJ11710, GEMIN7, LOC92249, CCDC22, PAM16, N4BP2L1, PSCA, MIER2,
CSF2RA, PMFBP1, PDE1B, FMO4, MAP3K13, N4BP2L2-IT2, RNASEL, OPRK1, TNS1, DSTYK, ZNF613, ATP2A1, KLK15, MRTFA, IL15RA, LGALS8, NIT2, TTLL5, IL23A, PRKAA2, PRUNE2, REPS1, SLC13A4, HTR1B, OCLN,
MACROH2A2, RNLS, PDE4DIP, KCNA1, ATXN8OS, ZNF76, RNF208, ING4, MED22, PSG11, RP2, HSD17B1, HSD17B14, ASCC1, NR6A1, HSPA12A, ECEL1, LIPA, MYOM2, ADGRF1, CERS4, FHIP2B, SOCS7, CARD14, RNPEPL1,
AAK1, CADM1, SLC30A4, RAP1GAP, DLG2, ITGB6, ZNF365, TMEM156, LINC02249, PKD1L1-AS1, RAPGEF3, EDN1, RUNX2, ROBO4, PSG3, ELSPBP1, STAT6, DLGAP2, KIR2DL1, TRAPPC6A, AKAP6, CEACAM4, DMAC2, ABCG1, ZNF518A,
PDE6H, ZFAND6, ULK2, LOC100131532, KRT24, ST6GALNAC2, SLC19A4P, TAS2R14, SUV39H1, NEUROD2, C22orf46P, TNR, OTUB1, CSF1R, USP12, IQSEC3, CBARP, MC3R, TIMP2, SUPT6H, MAP3K19, SUSD4, DAXX, TBR1, RIN1,
CST2, TMEM74B, CYSLTR2, TRIM2, ZNHIT1, LOC100294145, NNAT, MAN2A2, TGM4, KALRN, ELK1, CYP2U1, ARHGEF2, MARF1, DRICH1, EPHA5, PRKD2, CBLIF, LPIN1, PAFAH2, S100A7, PON1, ZNF711, CBY1, GLRX,
CLDN14, STXBP5L, OLFM1, ELF5, GYS2, SYT12, ARHGEF3, BPHL, NXPH3, ZNF701, PLLP, RRAS, HRH2, CXXC4, HBBP1, SNORA21, LGI1, CIITA, PACS2, INSL3, FURIN, ZBTB48, HTR3A, ROCK2, CLEC1B,
SSTR4, SUGP1, RERE, PAK5, CAMTA1, PCDHGA8, RAB6B, PSTPIP1, LRRN2, PDK2, PRKCQ, PDZD7, ISG20, INTS15, GMEB1, NPY4R, BLCAP, LOC100506571, MRPL4, TRPV5, SSTR2, ABCD1, IL21, CRBN, LMF2,
TMEM161A, SEMG1, LOC729164, ZFHX3, KANK1, SEMA7A, CKLF, PXDC1, ARHGEF38, HCN4, MYH1, ATXN3, LARP7, GRB10, TCAP, CTIF, DOP1A, HACL2, ZNF148, POLR2F, TRAPPC11, STK25, KIR2DL4, TRPC4, GSTCD,
RNPS1, PIDD1, POPDC2, CLCN4, OASL, EPB41L5, CNTNAP3B, MTMR10, MATN1, NFATC3, APIP, UBA5, PITX3, CRYBG2, BIN3-IT1, ARID5B, ARSF, CACNG2, ERCC5, ITGB2, LMTK1, CTSE, INSIG1, ANKRD6, INHBB

Down-regulated or lower (300):
SEC22A, KCNV2, DAZL, MLEC, SLC30A5, TMX2, PIN1, FER, SIK2, TSPYL5, INTS6, DPF2, FZR1, ISCA1, TNFSF18, RAB2A, PDLIM2, NFE2L1, SLC75A1, COG5, TSPAN4, IL9, CENPE, ITFG2, NDUFA2,
SNX24, RPL9, RUVBL2, MRC2, RHOT1, CAMK4, NUP160, LYN, CSE1L, DDX17, RPL30, ATP1B4, TYMS, INCENP, RWDD3, DNAI7, RPS3A, LPAL2, CRYGC, TMEM80, CDK4, MRPL20, CNBP, KRT37, METTL16,
NEK2, TRBV10-2, MRPS16, MRPS18C, FASTKD2, ELP5, MOCS3, COLEC10, NUP85, CT62, GART, KRT84, BCCIP, CLCC1, MBTPS2, SERGEF, CD302, IFNA2, NUP62, NSD2, LRFN4, ASNSD1, CCDC86, SUPT5H, ZNF24,
RPS20, NFKB1, ALG8, CFAP43, NIN, XPO1, TRAIP, MORC1, COPB2, TNIP1, PPP2R5B, SMYD5, OXT, H2BC3, KDM4B, TULP1, EPRS1, DTX2P1-UPK3BP1-PMS2P11, IPO4, NTRK1, GFRA2, NIPSNAP1, BAD, SP2, DSCC1,
G3BP2, FLNB, YIF1B, ZNF443, RBM34, TRIM48, PPP1R3A, LORICRIN, ZNF451, RWDD2A, IMPG2, TMCO1, RPS3, GNGT1, TADA2A, ANAPC1, RAE1, RUVBL1, RAP2B, RBM4, UBE2D2, UQCRC1, CSNK1G3, RPS19, PPA2,
GFRA3, MAGT1, HEATR1, BBS7, FKBP6, CSF2, ZSCAN32, TWF1, AMELX, NOC2L, NXPE3, HNRNPA0, RPL21, PSMB2, CABIN1, TMEM9B, SERBP1, SYNRG, S100A6, PEX16, SNTB2, PIWIL1, PAX3, HSP90B1, RPLP0,
TIGAR, RRP1B, SLC6A13, S100G, ESRRB, DCUN1D4, TIGD6, RFPL3S, ANP32E, RUNDC3A, CCDC198, ACTL7A, FIS1, SEC14L4, PNMA8A, ACHE, CEP97, PAIP1, SAA3P, EGFR, PRKACG, PHF7, NCAPG2, FAM186A, ZMPSTE24,
GDNF, FOXN2, SLC30A1, PARP1, CCDC33, NFYA, BIRC5, PDCD10, CFAP45, PCYT1A, HCRTR1, TBX10, WWP2, LGMN, ZNF207, THYN1, VSIG10, MST1L, NCK1, COPS6, QSER1, ANGEL1, MRPL19, MROH9, DUS2,
GTF3C1, DHRS7, MILR1, GPR135, CDX4, CENPB, NOS3, OR2F1, EFCAB6, CENPI, ELAC1, ODF1, GGA2, RNH1, LINC00474, HJURP, CBLL1, NRF1, FKRP, ANXA9, ANKMY1, RASSF8, FRS3, LGALS14, CDY1,
PRDM9, ELP6, RAC2, FIRRM, PDCD2, CDC25A, FOXL1, ERI3, CDKAL1, HNRNPA3P1, ORAI2, TERF2IP, HEMK1, KIF2C, DCAKD, TPT1, MAGEB4, TAAR3P, ICMT, CTDNEP1, AIFM1, KCNC2, PUS7, ARHGAP11A, AKIRIN2-AS1,
DNAJC11, PLK4, MTMR1, HYAL4, CR1, PLK1, RIPK1, MTERF3, IL3, PIBF1, NPEPL1, ZSCAN5A, PPEF2, KDSR, ANKRD36BP2, IRS4, COQ4, RPL7, CDC20, MMP20, CDKL2, RPS6, ZC2HC1C, GYPE, SPACA1,
NDUFB1, CTDSPL, CHGA, AKAP10, ADGB, HRC, ZNF426, APOA2, BUB1, NF2, USP49, NPHP1, OXA1L, BRDT, KPNB1, H3-3B, ZNF234, ATP13A2, RBBP6, LCN1, IPO5, DGKE, ENOPH1, PIMREG, NXT1
